Organism: Homo sapiens
Source: Harmonizome dataset NIBR DRUG-seq U2OS MoA Box Gene Expression Profiles
Set type: drug perturbation
Association: gene-drug perturbation associations by differential expression of gene following drug perturbation
Measurement: gene expression by RNA-seq

Increased expression (1):
ELOB

Decreased expression (3):
C1orf56, ZFYVE27, FKBP8

Gene list: CA-63-LW25_0.01uM
Dose=0.01uM, 4-(3-Fluoro-4-methoxyphenyl)-5,16-diazatetracyclo[8.6.0.02,7.011,15]hexadeca-1(10),2,4,6,8,11(15)-hexaen-12-one, TNF-alpha Release Inhibitors;MAPKAP-K2 (MK2) Inhibitors targeting MAPKAPK2 (Novartis, 25066619)
Link: https://pubchem.ncbi.nlm.nih.gov/compound/25066619
